Organism: Homo sapiens
Source: Enrichr library L1000 Kinase and GPCR Perturbations
Set type: genes differentially expressed after knockdown, knockout, mutation or overexpression of the named gene
Resource: https://clue.io/

Up-regulated or higher (300):
ABCD4, ACRV1, ADGRE1, ADSL, ADSS2, AGA, AGAP1, AIRE, ALG13, ANKRD55, ANKRD7, AP3B2, AP3S2, APBB3, APTX, ARF3, ARID4A, ARL6IP4, ASIC3, ASTE1, ATP2A3, ATP5F1E, BARX2, BCL7A, BEST1,
BLM, BMP8A, BRCA1, BRD7, BUD31, C2orf68, CACNA2D3, CACNB4, CAPN7, CCN1, CCN2, CCNG2, CCPG1, CCT8L2, CD22, CDA, CDCA3, CDK20, CDYL, CEP152, CEP63, CES1, CINP, CLDN8, COL9A1,
COLGALT2, COQ8A, CPSF4, CPVL, CRAT, CRBN, CREBBP, CTRL, CYP4F2, DARS1, DDIT4, DDO, DDX31, DDX4, DENND4B, DGCR6L, DHRS2, DHTKD1, DMRT1, DNAAF2, DRC11, DUS4L, DUSP22, DYRK2, EEF1A1,
EIF3F, EIF3H, EIF4G2, ERBB3, ERCC8, ETAA1, EXOSC9, FAM106A, FAM50A, FAM86B1, FAM90A1, FBXO46, FER, FEZ2, FGF22, FUT2, GABARAP, GABRB1, GAD2, GALK2, GLRX3, GNG12, GOLGA6A, GPC5, GPR143,
GRAMD1B, GRIA3, GRIP1, GRM6, GSK3A, GYG1, HERC3, HIVEP2, HMGA1, HROB, HS3ST1, HYDIN, IDUA, IGKV4-1, IL10, IQCK, IRF2, IRF5, ISG20L2, ITGA5, ITGBL1, JRK, KCNAB1, KCNN2, KIF15,
KIN, KIRREL1, KLF3, KLHL18, KLHL26, KLHL9, KNOP1, LAMA2, LAMA3, LAMC2, LCN2, LMTK2, LOC100507619, LOC92249, LPL, LRRC20, LRRC3, LRRC32, LYRM1, LYRM4, MAGEH1, MAPK9, MAST2, MID1IP1, MMP19,
MMRN2, MR1, MRPL23, MRPL46, MRTFA, MS4A5, NAT9, NCK1, NDUFA13, NDUFAB1, NGRN, NHP2, NINJ2, NIPSNAP2, NOL6, NR6A1, NRBF2, NTAQ1, OAZ1, OR1F2P, OR51E2, P2RY13, PAK1, PBX1, PCDHGA10,
PCNP, PDGFRB, PEX11B, PFKFB1, PIGK, PIK3C2B, PIK3CD, PIPOX, PLAC1, POFUT2, POLM, POU3F2, PPP1R13L, PPP1R9A, PPP3CA, PRDM10, PRKACG, PRMT2IP, PRO2964, PRORP, PRPF18, PSG1, PTCD2, PYCR1, PZP,
QRICH1, RAB3B, RAF1, RASA4, RBL1, RBM19, RCHY1, RFC2, RGS12, RHOQ, RLIG1, RMND1, RND3, RNF114, RNF32, RPL19, RPL23A, RPL24, RPL28, RPL3, RPL32, RPL39, RPL41, RPL7, RPP40,
RPS18, RPS19, RPS23, RPS24, RPS27A, RPSA, RYR3, SAMHD1, SATB1, SCGB2A1, SDAD1, SEPTIN8, SERPINA3, SFRP5, SGCG, SIRT5, SLC1A4, SLC39A9, SLC68A1, SLC7A2, SLCO1A2, SNAPC5, SNRPA1, SOX2, SP3,
SPATA2, SPIDR, SRPRB, STEAP1, STK10, SUCLG1, TAGLN, TAGLN2, TASOR, TCFL5, TMEM14B, TMEM63A, TNNI3K, TOMM70, TOR3A, TOX4, TRAK1, TRIM37, TRIM5, TRIM52, TRPV2, TUBA1A, TUBGCP5, TUFM, TULP1,
UBC, UBE2B, UBE4A, UBIAD1, UGDH, URI1, USP3, UTP14C, UTP25, VASH2, VIM, VPS13A, VPS13B, VPS50, WBP1L, WIF1, WNT1, WSB2, WTAP, YWHAB, ZNF197, ZNF227, ZNF280D, ZNF324B, ZSCAN12

Down-regulated or lower (300):
ANO2, GPR45, CD79A, ADCY10, ABO, SGCB, RNF123, LYPLA2, QPCTL, REM1, NPFF, ANKZF1, GCNT2, NEU2, STYK1, DGKZ, HDAC7, BCL2L10, PRDM8, C3orf36, MS4A2, MNAT1, NME1, OR10H3, METTL25B,
NDUFAF5, ARL4D, CMA1, JADE3, CDC34, HEXA-AS1, CCZ1B, JADE1, KCNC2, CERS2, PADI3, LINC02249, MAPK10, TARBP1, ADGRV1, GH2, DCC, UTY, RPL13P5, ABCG4, BOK, SLC20A1, CCL16, COG4, PCBP4,
SYN2, ENC1, FKRP, PLEKHO1, SLC6A5, THPO, CAPG, RAC2, GH1, IAPP, FURIN, FGB, INSR, HIF3A, PRX, PPM1F, NRP2, SBF1, APC2, TOP3A, CABP1, GDNF, SYMPK, PSME4, ADAM20,
DLX6, IL36RN, VSX1, CDH7, KDM5B, LOC100507009, PPP2R5B, HOXB2, PRKD2, TEX28, PLD2, ATAD3A, GHSR, YBX3, DYSF, ULBP2, MPIG6B, TES, CHRNA1, ADRA1A, N4BP2L2-IT2, CCNF, CCL22, BMP8B, AKAP8L,
RPS4Y1, KRTAP4-7, ARMC8, ATP2B3, TPT1, PPM1A, RDH8, CIC, RIF1, IL9, CTNS, SOX18, FSTL1, DLGAP2, ALPG, CD81, RPN1, PNMT, FBXW10B, PCDHB11, ADCYAP1R1, ARAP2, BPESC1, WRNIP1, SHB,
RPL34, TNR, ATP6AP1, GNRH2, AQP3, CYRIA, CXCL6, ZBTB6, FGA, POU3F1, PRDM9, MRPS31, ANKRD34C, REEP2, BICRAL, MID2, SH2B1, SIX5, JPH2, OR2F1, DGKQ, GRIN2D, CSF2, FILIP1L, ZNF205,
SLC5A4, MRM2, IFT122, EPB41, PROCR, PRKY, NPY2R, KCNJ9, CDCA4, EZR, UNC93A, GPR85, CHD5, NCDN, ANO10, RPL7A, HTR5A, TLK1, BCL2L1, AMBRA1, OR12D3, MDFI, FOXP3, TBR1, CLDN11,
MED25, ZKSCAN8, POU5F1P4, NLGN4Y, PFN1, MYO7B, SAA3P, ACTR1A, ACTN4, TNFRSF4, IL25, ACADVL, MOGAT2, SUMO1, SEPHS1, PBX2, SPAG7, EMCN, COMT, SYN3, NEO1, SLC6A2, CDC25A, PRLR, NMBR,
FBXL18, GPR132, MSN, NUP93, NTN3, ERBB2, MAK16, SLC12A4, MMP17, POU3F4, DIAPH2-AS1, ANKRD26, DRICH1, C10orf88, CCNJL, LY6G6D, SMG6, MLL4, EFNB1, GPR157, DDAH1, ACOT7, MGAT5, CSRNP2, SLC49A3,
KIAA0040, SIGLEC8, ESR1, ZSCAN9, STXBP5L, CHRNA6, GPR50, HLA-DPA1, N4BP3, NUDC, RBMS2, GUSBP11, LOC100508797, YPEL5, FEZF2, SRF, KRT37, GABRA3, LAP3, SDHAP1, TTTY14, GRM1, HNRNPA3P1, APBA1, RAMP2,
TSPAN5, KCNK7, DAP, SLTM, PRKAA2, LYPLA2P1, TACR2, LOC100131510, CASZ1, PCDHA3, ADAMTS7, PPP1R3A, TFDP2, MAU2, PTGER3, PRDM13, PCYT1B, F2RL3, PCDHA2, ISOC1, OR7C1, SCN1B, MAPK7, AKAP5, RECQL4,
FZD4, MAPK11, SCAF4, LOC730227, SNRNP70, LTC4S, TCF12, ATF7, UQCC1, CCDC177, RXFP3, LBR, PHLDB1, SNIP1, LOC100130354, PKD1L1-AS1, CFL1, RAVER2, USP19, NXN, RHOT2, SLC2A4, IGHG1, IL22, DNAJB12

Gene list: PIM3 knockdown 96h HA1E
